BRD-A62025033_temsirolimus [CI779]_HA1E_6.0_h_10.0_um
Homo sapiens, Harmonizome dataset LINCS L1000 CMAP Signatures of Differentially Expressed Genes for Small Molecules

Set type: small molecule perturbation
Association: gene-small molecule associations by differential expression of gene following small molecule perturbation
Measurement: gene expression by L1000 assay

Increased expression (77):
- 1060P11.3
- ADM (adrenomedullin)
- ALOX5 (arachidonate 5-lipoxygenase)
- ANO1 (anoctamin 1)
- APBB2 (amyloid beta precursor protein binding family B member 2)
- ARHGEF2 (Rho/Rac guanine nucleotide exchange factor 2)
- ARL4C (ARF like GTPase 4C)
- ARNT2 (aryl hydrocarbon receptor nuclear translocator 2)
- AZGP1 (alpha-2-glycoprotein 1, zinc-binding)
- CD163 (CD163 molecule)
- CD55 (CD55 molecule (Cromer blood group))
- CDC42EP3 (CDC42 effector protein 3)
- CLDN3 (claudin 3)
- COL6A2 (collagen type VI alpha 2 chain)
- CPE (carboxypeptidase E)
- CRABP2 (cellular retinoic acid binding protein 2)
- DCN (decorin)
- DDIT3 (DNA damage inducible transcript 3)
- DNAJB9 (DnaJ heat shock protein family (Hsp40) member B9)
- DUSP5 (dual specificity phosphatase 5)
- EDN3 (endothelin 3)
- EIF2AK3 (eukaryotic translation initiation factor 2 alpha kinase 3)
- ENPEP (glutamyl aminopeptidase)
- ETV5 (ETS variant transcription factor 5)
- FBN2 (fibrillin 2)
- FKBP11 (FKBP prolyl isomerase 11)
- FZD10 (frizzled class receptor 10)
- GDF15 (growth differentiation factor 15)
- GLRX (glutaredoxin)
- GNA15 (G protein subunit alpha 15)
- GOLGA4 (golgin A4)
- GSE1 (Gse1 coiled-coil protein)
- HERPUD1 (homocysteine inducible ER protein with ubiquitin like domain 1)
- HMGA1 (high mobility group AT-hook 1)
- HMOX1 (heme oxygenase 1)
- HSPA13 (heat shock protein family A (Hsp70) member 13)
- HSPA6 (heat shock protein family A (Hsp70) member 6)
- HYOU1 (hypoxia up-regulated 1)
- IGKV4-1 (immunoglobulin kappa variable 4-1)
- IGL (immunoglobulin lambda locus)
- INHBA (inhibin subunit beta A)
- JAG1 (jagged canonical Notch ligand 1)
- JCHAIN (joining chain of multimeric IgA and IgM)
- KLHDC2 (kelch domain containing 2)
- KRT23 (keratin 23)
- LDOC1 (LDOC1 regulator of NFKB signaling)
- MT1M (metallothionein 1M)
- MXI1 (MAX interactor 1, dimerization protein)
- MYBL1 (MYB proto-oncogene like 1)
- MYC (MYC proto-oncogene, bHLH transcription factor)
- NELL2 (neural EGFL like 2)
- NPIPB3 (nuclear pore complex interacting protein family member B3)
- NT5E (5'-nucleotidase ecto)
- PAN2 (poly(A) specific ribonuclease subunit PAN2)
- PEG10 (paternally expressed 10)
- PLAU (plasminogen activator, urokinase)
- PLIN2 (perilipin 2)
- PSAP (prosaposin)
- RGCC (regulator of cell cycle)
- SAT1 (spermidine/spermine N1-acetyltransferase 1)
- SCG5 (secretogranin V)
- SCGB1D2 (secretoglobin family 1D member 2)
- SCGB2A2 (secretoglobin family 2A member 2)
- SFRP1 (secreted frizzled related protein 1)
- SFRP4 (secreted frizzled related protein 4)
- SLC24A3 (solute carrier family 24 member 3)
- SLC27A6 (solute carrier family 27 member 6)
- SULF1 (sulfatase 1)
- TMEM158 (transmembrane protein 158)
- TRD (T cell receptor delta locus)
- TRDV3 (T cell receptor delta variable 3)
- TRIB3 (tribbles pseudokinase 3)
- TUBB2B (tubulin beta 2B class IIb)
- UCHL1 (ubiquitin C-terminal hydrolase L1)
- VEGFA (vascular endothelial growth factor A)
- XBP1 (X-box binding protein 1)
- ZSCAN18 (zinc finger and SCAN domain containing 18)

Decreased expression (48):
- SPINK1 (serine peptidase inhibitor Kazal type 1)
- NAT1 (N-acetyltransferase 1)
- EED (embryonic ectoderm development)
- TFRC (transferrin receptor)
- HEXIM1 (HEXIM P-TEFb complex subunit 1)
- TMPO (thymopoietin)
- CHCHD7 (coiled-coil-helix-coiled-coil-helix domain containing 7)
- CTR9 (CTR9 component of Paf1/RNA polymerase II complex)
- NNMT (nicotinamide N-methyltransferase)
- ZMYM2 (zinc finger MYM-type containing 2)
- PLK1 (polo like kinase 1)
- SPR (sepiapterin reductase)
- FASTKD5 (FASTK mitochondrial RNA regulator 5)
- PCTP (phosphatidylcholine transfer protein)
- AKR1C3 (aldo-keto reductase family 1 member C3)
- RPS6KA3 (ribosomal protein S6 kinase A3)
- SFPQ (splicing factor proline and glutamine rich)
- SLC27A2 (solute carrier family 27 member 2)
- SERPINB9 (serpin family B member 9)
- SOX4 (SRY-box transcription factor 4)
- NFKBIA (NFKB inhibitor alpha)
- NUP98 (nucleoporin 98 and 96 precursor)
- HSPA14 (heat shock protein family A (Hsp70) member 14)
- STAT3 (signal transducer and activator of transcription 3)
- RPP38 (ribonuclease P/MRP subunit p38)
- ENPP2 (ectonucleotide pyrophosphatase/phosphodiesterase 2)
- TESC (tescalcin)
- HSPB8 (heat shock protein family B (small) member 8)
- POLE2 (DNA polymerase epsilon 2, accessory subunit)
- TRA2B (transformer 2 beta homolog)
- TMEM164 (transmembrane protein 164)
- TGFBR2 (transforming growth factor beta receptor 2)
- NPY (neuropeptide Y)
- MRPS30 (mitochondrial ribosomal protein S30)
- ANKRD10 (ankyrin repeat domain 10)
- BST2 (bone marrow stromal cell antigen 2)
- UBE2E1 (ubiquitin conjugating enzyme E2 E1)
- RRP1B (ribosomal RNA processing 1B)
- S100A10 (S100 calcium binding protein A10)
- MIR22HG (MIR22 host gene)
- AURKA (aurora kinase A)
- CCNA2 (cyclin A2)
- RBM12 (RNA binding motif protein 12)
- HOXC6 (homeobox C6)
- KRT10 (keratin 10)
- DDIT4 (DNA damage inducible transcript 4)
- B3GNT2 (UDP-GlcNAc:betaGal beta-1,3-N-acetylglucosaminyltransferase 2)
- ST7 (suppression of tumorigenicity 7)
